Organism: Homo sapiens
Source: Enrichr library LINCS L1000 Chem Pert
Set type: genes differentially expressed after treatment with a drug or compound
Resource: https://clue.io/

Up-regulated or higher (68):
AAGAB, ABCE1, ABL1, ACTB, ADA, ANK1, ANKRD12, ARID3B, ASPN, BATF, BMAL1, BNC2, CACYBP, CAPRIN1, CASKIN2, CBFA2T2, CCKAR, CCL5, CCR9, CDKL3, CEP97, CFAP45, CHD5, CHRDL1, CLN3,
CMAS, CRB1, CRBN, CRISP1, CXCL2, DCSTAMP, DLGAP1, DLGAP4, DPYSL4, DSG2, E2F4, EHMT1, EP300, GABRA6, GINS3, GJB5, GNA11, GNB5, GNG5, IDUA, ITGA4, JMJD7, KCNK15, KIAA0894, MACO1,
MAGI1, MATCAP2, NAXD, NMT1, NOTCH1, NPHP4, NR3C1, NT5C, P2RY14, P2RY2, PDIA5, PPP2R5B, RMI1, SHTN1, TAPBPL, TM4SF1, TRBV10-2, ULK2

Down-regulated or lower (53):
AAK1 ABCB6 ARHGAP15 ARHGAP35 ASMT ATG3 ATP5PO BMP7 CASKIN2 CDKN1B CEACAM1 CENPS CHMP1B CLTB CNPY2 COLGALT2 CRTC3 DDX3Y EBF2 EDA2R EIF4EBP1 ENPP1 ESS2 FGA FOS
GINS1 HLA-DOA HMGCS1 INPP1 ITCH ITGA2B LLPH MSX1 NOLC1 NQO2 PAIP1 PAN2 PANX1 PGRMC1 PKLR PLXNA1 PPIB RETREG2 RGS5 RPL18 SH3BP5 SIKE1 SLC3A2 SSTR3 TNFRSF4
WASHC3 ZNF821 ZNF83

Set: CPC001 HCC515 6H-rimcazole dihydrochloride-10.0
